# Rnf2 VR mouse GSE19076 sample 2170

Organism: Mus musculus
Source: Enrichr library Gene Perturbations from GEO
Set type: genes differentially expressed after knockdown, knockout, mutation or overexpression of the named gene
Resource: http://www.ncbi.nlm.nih.gov/geo/

Up-regulated or higher (379):
Elovl6, Mlf2, B2m, Capza1, Atp5pf, Polr2c, Ly6a, Mrpl20, Uqcrc2, Degs1, Mpzl2, Ctsl, Hsp90b1, Eif3k, Syce3, Mrfap1, Pcbd1, Cisd3, Romo1, Ppic, Nop10, Mageb16, Emg1, Pdk1, Rnaset2b,
Pdia3, Nxt2, Manf, Mphosph6, Tex30, Rab11a, Fmr1nb, Dynlt1a, Acaa2, Atp6v1g1, Lgmn, Atp5mk, Snx6, Gpx1, Myef2, Glud1, Nherf1, Lbr, Sumo1, Slc25a4, Mrps22, P4ha1, Polr1h, Chordc1, Acadm,
Hopx, Cox5b, Erh, 8030474K03Rik, Xlr4b, Trap1a, Col4a2, Tmco1, H1f0, Ppid, Senp3, Sptssa, Jarid2, Cox7a2l, Kdelr1, Tsc22d1, Atp5f1d, Tmed2, Cyc1, Bcap31, Mdk, Dap3, Gm4076, Ptgr1, Myadm,
Otx2, Swi5, Syce2, Vdac2, Timm8b, Aifm1, Hspb1, Tomm5, Idh3g, Cox17, Ctsc, Gm3373, Mrpl13, Eif3i, Tex11, Cryz, GM3601, Mtx2, Ppp2r5a, LOC100045866, Nptn, Pcolce, Cox7a2, Selenow, Pomp,
Gm6788, Bmp4, Ahcy, Cdkn1c, Mad2l1, Coxfa4, Nudt1, Uqcrb, Sem1, Srp9, Tmem147, Mrpl24, Hspd1, L1td1, Ndufa12, Tmem64, Tsen15, Rpl31-ps12, Ube2e1, Gm8203, Mdh2, Cox7a1, Rtraf, Cd24a, Snrnp27,
Ncoa4-ps, Slc29a1, Lgals1, Cyb5a, Cycs, Tdh, GM19558, Cubn, S100a10, Tcf15, Ddah1, Dbi, Krt8, Tmem263, Timm17a, Tecr, Gcsh, Tcl1, Snhg8, Spink1, Mrpl30, Idh3b, Actn4, Serpinb6a, Atp5me,
Rabac1, Ubxn1, Ndufs5, Cox4i1, Vamp8, Scp2, Mela, Ddx39a, Ndufb10, Ddx4, Noct, Micos10, Tfpi, Kdelr3, Dusp1, Haus1, Plod2, Nudt4, Mkrn1, Imp3, Tmem256, Spint2, Txndc9, Ndufa7, Cdk1,
Ppib, Jagn1, Gtf2a2, Acat1, Pnp, Dab2, Tle5, Kdelr2, BC094435, Sat1, Plac8, Uqcc6, Pfdn1, Krtcap2, Stk31, Csnk2b, Mael, A430005L14Rik, Rcn1, Paip2, Syce1, Gng10, Spcs1, Lama1, Commd3,
Cdc5l, Aprt, Slc25a31, Atp6v1f, Ndufb3, Akr1b1, Pla2g10, Rraga, Hspa5, Anxa2, Dmrt1, Clu, Npl, Crip1, Fam111a, Zfas1, Ctsh, Eif2s2, Tor1aip2, Klf4, Slc25a20, Cd9, Gsto1, Prxl2a, Capns1,
Atp5f1c, Gpx2, Ciao2a, Aurkaip1, Ost4, Sparc, Ppia, Srgn, Sgo2a, Prr13, Bzw1, Atp5f1e, Dctd, Uqcc2, Serpinh1, Atp5pb, Vdac3, Pbk, Skic8, Tmem181c-ps, Calm2, Col4a1, Ndufa8, Akr1a1, Rab5if,
Piwil2, Il2, Lrpap1, Park7, Tipin, Golga7, Mymx, Chmp4b, Tmem14c, Dusp6, Tceal9, Txndc12, Rbmxl1, Atp5mf, Mov10l1, Lamb1, Oat, Abracl, Tex19.1, Tdrkh, Wfdc2, Gstm5, Itm2b, Rbm7, Akr1b8,
Snu13, S100a11, Dnmt3l, Ndufa13, Trappc1, Timm21, Nip7, Gabarapl2, Fh1, Dad1, Calm1, Trnau1ap, Ndufa10, Nedd8, Hmgb3, Glul, Crabp1, Sgk1, Gm15085, Ivns1abp, Sar1b, Tbrg1, Txn1, Rap1b, F2r,
Hsbp1, Ssr3, Snrpd1, Id1, Arl6ip1, Uqcr11, M6pr, Snrpf, Higd2a, Mtln, Mpc1, LOC100504949, Atp5po, Srp14, Snrpg, Asnsd1, Rbbp7, Krt18, Shisa5, Polr2g, Anxa4, Macroh2a1, Ndufa3, Cox6b1, Hadhb,
Xlr3b, Ssna1, Lactb2, Selenoh, Eid1, Phpt1, Gins4, Gmnn, Tagln2, Elovl5, Dusp9, Cep55, Fabp5, Hspa1b, Snx2, Atp5mj, Ctsz, Gm8615, 1110038B12Rik, Mreg, Gm10221, Utp4, Hmgn3, Lamtor5, Hdac2,
Ei24, Uqcrh, Prkci, Arpc2, Zfp42, Cops9, Polr2k, Cfdp1, Tomm22, Hebp1, Ndufb9, Mfge8, Rhox5, Lsm3, Ssr2, Clic1, Ppdpf, Atp6ap2, Tma7, Rhox13, Gm2897, ADSS, Mrpl23, Phlda1, Slc16a1,
Tfdp1, Etfa, MARC2, Bst2

Down-regulated or lower (221):
3000002C10Rik, Acot10, Actb, Actg1, Ajuba, Akap12, Alyreffm10, Anp32b, Apela, Arhgdia, Atp5f1b, Avpi1, Bax, Bex1, C1qbp, Cacybp, Canx, Carnmt1, Castor1, Ccdc90b, Ccng1, Cct2, Cct4, Cdk5rap3, Cdt1,
Chchd10, Chchd2, Ckap2, Ckb, Cnn3, Cox6b2, Csrp2, Cyct, Ddit4, Ddx17, Dhx15, Dhx16, Dppa2, Dppa3, Dynll2, Eftud2, Eif1, Eif3f, Eif4a1, Eif4ebp1, Eif5a, Eno1b, Eras, Erdr1x, Etv5,
Fam162a, Fat1, Fbxo15, Fnta, Fth1, Ftl1, Gapdh, Gars1, Get3, Gm10269, Gm12191, Gm12508, Gm13430, Gm16409, Gm19579, Gm5805, Gm8225, Gng3, Gpi1, Gpx4, Gsta4, H3f3b, Hat1, Hck, Hint1,
Hk2, Hmga1b, Hmgn1, Hmgn2-ps1, Hmmr, Hnrnpa1, Hnrnpa2b1, Hnrnpa3, Hnrnpab, Hprt1, Hsp90aa1, Hsp90ab1, Hspa8, Iars1, Ifitm1, Ifitm2, Ifitm3, Igfbp2, Iqschfp, Kdm1a, Klf2, Klhl13, Larp1, Ldhb, Lefty1,
LOC100044627, LOC100503721, Magohb, Meg3, Mest, Morf4l1-ps1, Mpnd, Mrpl45, Mtm1, Mybbp1a, Mycn, Naca, Nars1, Neurod1, Nhp2, Nipsnap1, Nme1, Nme2, Npm1, Nsun2, Nudcd2, Nusap1, Oaz1, Pabpn1, Pald1,
Pcbp1, Pcna, Pfas, Pfn1, Pgk1, Pgrmc1, Phc1, Pisd-ps1, Pkm, Pno1, Polr2f, Pou5f1, Ppp2ca, Prmt1, Prpf8, Prps1, Prpsap2, Psat1, Psmb6, Psmc5, Psmd12, Psrc1, Ptges3, Lars1, Ran,
Rbm8a, Rbpms2, Rcc2, Rest, Rian, Rpa1, Rpl10a, Rpl13, Rpl17, Rpl19, Rpl26, Rpl27, Rpl27a, Rpl3, Rpl34, Rpl36, Rpl36al, Rpl37rt, Rpl39, Rpl4, Rplp0, Rps11, Rps13, Rps20, Rps27a,
Rps28, Rps29, Rps4x, Rps8, Sap30, Sarnp, Sars1, Scoc, Set, Spp1, Sinhcaf, Skil, Skp1, Slc2a1, Slc7a3, Sms, Sox2, Sqstm1, Stmn1, Sub1, Sumo2, Sycp3, Tcfl5, Tdrd12, Tet1,
Tkt, Tmem160, Tomm20, Tpi1, Trappc8, Trh, Trim28, Trp53inp1, Tubb2a-ps2, Tubb5, Txnip, Uba2, Ube2c, Ubr5, Upp1, Usp28, Vbp1, Vim, Ybx3, Ywhae, Zbtb8a

Study: GSE19076
